Gene list: CPC012 MCF7 6H-BRD-K98731749-10.0
Species: Homo sapiens
Database: Enrichr library LINCS L1000 Chem Pert
Set type: genes differentially expressed after treatment with a drug or compound
Resource: https://clue.io/

Up-regulated or higher (59):
- APEH (acylaminoacyl-peptide hydrolase)
- PCGF2 (polycomb group ring finger 2)
- EP300 (EP300 lysine acetyltransferase)
- MNAT1 (MNAT1 component of CDK activating kinase)
- ANKRD12 (ankyrin repeat domain 12)
- CLTA (clathrin light chain A)
- NOTCH1 (notch receptor 1)
- HNRNPH2 (heterogeneous nuclear ribonucleoprotein H2)
- FBXL12 (F-box and leucine rich repeat protein 12)
- RFC2 (replication factor C subunit 2)
- ADAM10 (ADAM metallopeptidase domain 10)
- CYP2J2 (cytochrome P450 family 2 subfamily J member 2)
- ABHD2 (abhydrolase domain containing 2, acylglycerol lipase)
- NAXD (NAD(P)HX dehydratase)
- IFNA2 (interferon alpha 2)
- SMNDC1 (survival motor neuron domain containing 1)
- ECEL1 (endothelin converting enzyme like 1)
- CREB3L1 (cAMP responsive element binding protein 3 like 1)
- CD81 (CD81 molecule)
- CDK10 (cyclin dependent kinase 10)
- ERG28 (ergosterol biosynthesis 28 homolog)
- BHLHE40 (basic helix-loop-helix family member e40)
- DR1 (down-regulator of transcription 1)
- ERLIN1 (ER lipid raft associated 1)
- AMZ2 (archaelysin family metallopeptidase 2)
- EP400 (E1A binding protein p400)
- KXD1 (KxDL motif containing 1)
- CLEC4A (C-type lectin domain family 4 member A)
- CLN3 (CLN3 lysosomal/endosomal transmembrane protein, battenin)
- CACYBP (calcyclin binding protein)
- CNOT8 (CCR4-NOT transcription complex subunit 8)
- TRIM13 (tripartite motif containing 13)
- COA1 (cytochrome c oxidase assembly factor 1)
- BATF (basic leucine zipper ATF-like transcription factor)
- ARHGAP28 (Rho GTPase activating protein 28)
- ENPP1 (ectonucleotide pyrophosphatase/phosphodiesterase 1)
- DHRS12 (dehydrogenase/reductase 12)
- GAPDH (glyceraldehyde-3-phosphate dehydrogenase)
- CBFA2T2 (CBFA2/RUNX1 partner transcriptional co-repressor 2)
- ASRGL1 (asparaginase and isoaspartyl peptidase 1)
- C2CD5 (C2 calcium dependent domain containing 5)
- CENPM (centromere protein M)
- CDHR1 (cadherin related family member 1)
- SNCA (synuclein alpha)
- CASKIN2 (CASK interacting protein 2)
- LOXL1 (lysyl oxidase like 1)
- CIZ1 (CDKN1A interacting zinc finger protein 1)
- CCL18 (C-C motif chemokine ligand 18)
- ADH5 (alcohol dehydrogenase 5 (class III), chi polypeptide)
- DBP (D-box binding PAR bZIP transcription factor)
- CD40 (CD40 molecule)
- FAIM (Fas apoptotic inhibitory molecule)
- CDC14B (cell division cycle 14B)
- DSG2 (desmoglein 2)
- ATG9A (autophagy related 9A)
- BMP15 (bone morphogenetic protein 15)
- COLGALT2 (collagen beta(1-O)galactosyltransferase 2)
- ADCY2 (adenylate cyclase 2)
- ARID4B (AT-rich interaction domain 4B)

Down-regulated or lower (22):
- ANKRA2 (ankyrin repeat family A member 2)
- ARSD (arylsulfatase D)
- BHMT2 (betaine--homocysteine S-methyltransferase 2)
- BSPRY (B-box and SPRY domain containing)
- COMMD8 (COMM domain containing 8)
- CYLD (CYLD lysine 63 deubiquitinase)
- EFCAB11 (EF-hand calcium binding domain 11)
- EPAS1 (endothelial PAS domain protein 1)
- HOXD10 (homeobox D10)
- HUNK (hormonally up-regulated Neu-associated kinase)
- HUS1 (HUS1 checkpoint clamp component)
- KCNN4 (potassium calcium-activated channel subfamily N member 4)
- KDM5B (lysine demethylase 5B)
- KLHL21 (kelch like family member 21)
- LHFPL6 (LHFPL tetraspan subfamily member 6)
- NEU2 (neuraminidase 2)
- NOX4 (NADPH oxidase 4)
- PRPF18 (pre-mRNA processing factor 18)
- RAI14 (retinoic acid induced 14)
- TAF7L (TATA-box binding protein associated factor 7 like)
- TLE6 (TLE family member 6, subcortical maternal complex member)
- ZNHIT3 (zinc finger HIT-type containing 3)
